Organism: Rattus norvegicus
Source: Enrichr library TG GATES 2020 (part 2 of 2)
Set type: genes differentially expressed in rat or human cells and tissues after a compound
Resource: https://toxico.nibiohn.go.jp/english/

Genes, continued:
METTL7A1, Znhit6, Xxylt1, Tubb5, Snn, Sdhaf3, Pcm1, Cnn3, Pdia4, Erlin1, Sgms1, Igf2bp3, Nagk, Chac2, Dab2ip, Ermard, Elf3, Eef1akmt2, Dolk, Dennd3, Uba5, Ptcd3, Klf4, Map3k20, Kcna2,
Ppih, Cct2, Slc25a48, Fzd2, Loxl1, C3h9orf78, Capn1, Uggt1, Ednrb, Pthlh, Heph, Cebpz, Cenpv, Smagp, Trappc12, Ctnna3, Nars1, Ptpn18, Kcnk5, Agpat2, Camkmt, Tpr, Mtfr1, Rbms3, Arhgap27,
Spry4, Kmo, Pak1, Bnip1, Rhbdd3, Fzd6, Atp2a2, Rhbdf1, Vmp1, Efcab7, Fam3a, Adora1, Rpl18, Farsb, Spata24, Fcer1g, Cyrib, Lrp6, Selenbp1, Akap8, Mcm4, Itprid2, Cenpf, Polg2, Atp5if1,
Wnk2, Lrp5, Nrbp2, Pmepa1, Celf5, Cd48, Abhd4, Ccno, Slc25a25, Tmem26, Fzd1, Ctsa, Dync2i1, Il1rap, Maf1, Ptprz1, Dync2h1, Ywhab, Lgals8, Actr2, Pkig, Morf4l2, Ptpro, Nxt1, Gucy1a1,
Lgals1, Rbl2, Papss2, Hhex, Gca, Ugp2, Vma12, H2al2l, Wdr31, Retreg1, Rps8, Clasp1, C8g, Ppfibp2, Anp32b, Irs1, Ralgps2, Rcn3, Tspyl1, Snrpd3, Lypla1, Vars1, Zfp36l2, Wdr73, Large1,
Mybl2, Cyp4b1, Hsf1, Echdc3, Il5ra, Elmod3, Erbb2, Nalf1, Gnptab, Apba3, Plekha8, Med13, Atf7ip, Sumo2, Pros1, Aldh1b1, Commd3, Eogt, Prcp, LOC134484068, Parp14, Slc1a4, Ugcg, Sfxn4, Zcchc3,
Actl6b, Rpl23, Hsd3b7, Mt2, Plekhg2, Ddi2, Rcbtb2, Rad52, Tor1b, Inip, Alas1, Vps26c, Necap2, Rbm19, Vcl, Kat2b, Ptprj, Selenoh, Far1, Hmgxb4, Sart1, Trhde, Cd300a, Renbp, Taok3,
Aldob, Cyb5r3, Polr3d, Tfcp2, Kif3b, Ipo4, PABR2, Cyb5b, Lims1, LOC102550824, Ssx2ip, Gpx8, Ptrhd1, Cyp3a2, Nras, Synj2, Fev, Ndufaf4, Uchl1, Ca14, Krtcap3, Cdyl2, Tm7sf2, Pmp22, Ufc1,
Cibar1, Gnai3, Mcm7, Tax1bp1, Aldh1a1, Tacc2, Afmid, Dctn6, B3gat3, Zfp189, Mmp15, Cant1, ZNF35, Gphn, Acot4, Lcp2, Fam76a, Znrf1, Eny2, Hadhb, Rcan2, Dtd1, Klhl22, Fkbp2, Ap1m2,
Il33, Mmp12, Nags, Hsp90ab1, Tspyl4, Edem1, Cbx6, Upb1, Maml2, Pik3c3, Utp14a, Tlcd3a, Mnd1, Mybpc3, Myo1b, Ddb1, Dhx57, Ube2e1, Pcgf1, LOC100911553, Mex3b, Igfbp5, Trip6, Pdgfra, Babam1,
Plet1, Donson, Ugt2b7, Rpf2, Inhba, Adgrb1, Pfkfb1, Trim41, Acot3, Ptn, Eef1d, Jcad, Bend5, Shb, Alg12, Otud6b, Pou2f3, Tmem67, Sh3bgrl3, Scamp4, ZMIZ1OS1, Macf1, Dap, Traf4, Zfp292,
Arl4a, Eif1a, Haus7, Pdzph1, Smco4, Cep41, Nop56, Snrpf, Galnt3, Etfrf1, Rxrg, Aplnr, Slc7a5, Mtfp1, Carhsp1, Zbtb43, Narf, Tent2, Nid2-ps16, Tnfaip3, Ppid, Cd300c2, Amigo3, Rimbp2, Galc,
Ap3d1, Lrrc59, Tinf2, Abhd5, Pdzd11, GM38431, Sanbr, Gars1, Fam229b, Arhgef17, Prelid2, Klf11, Ube4a, Mettl17, Mrps18b, Timm21, Kiaa0586, Corin, Pkd2, Utp6, Rars1, Ablim3, Nuf2, Myzap, Eif4e3,
Snapc2, Gtf2f2, Rabl2, Pald1, Irf5, Tagln, Ubap1l, Igsf6, Ang, Sel1l, Zmym4, Plekha5, Ufl1, Esyt1, Mybbp1a, Sesn2, Cdhr5, Prr15, Sult1e1, Srsf6, Rmnd1, Dnajc4, Qtman, Slc13a5, G6pc3,
RPS3A1, Ptpn13, Mecr, Utp18, Hsf2, Adamtsl2, Col1a1, Sri, St18, Taf1b, Naa10, Hacd1, Ctse, Cptp, Ftcd, Ckb, Chkb, St6galnac2, Aldh1l1, Afg2a, Slc23a2, TMEM181A, Mthfd1l, Mrto4, RGD1559600, Grhl1,
Hunk, Gstm2, Relb, Fam110c, Ankh, Slc38a7, Iqgap3, Golm1, Dusp5, Cd33, GM20498, Dyrk3, Nr2c2ap, Adhfe1, Ppp1r1b, Alg10, Casp7, Gpx2, S100a6, Wdr18, Tsc22d1, Epb41l2, Ppp2r5e, Fbh1, Hykk,
Nfil3, Ano1, Asph, Pdlim7, Washc5, Pheta1, Mrpl47, RGD1559747, Keap1, Ldlrap1, Zmat3, Hyls1, TRIM34B, Nek9, TRBV29, Atp6v1c1, Casz1, Chka, Pxylp1, Dtwd1, Gnai2, Edc3, Kcnh1, Lsamp, Mmd2,
Nop58, Tpbg, Cyp2c13, Arrb2, Pxmp2, Exd2, Sfxn5, Aadac, Gpr108, Tle3, Sirt6, Slc38a6, Fnip1, Tmem86a, Hbb-b1, Arhgef19, Amacr, Nr1i3, Dram1, Eif2d, Tm7sf3, Eif3c, Mrpl45, Tmem184b, Inppl1,
Slit3, Tsc22d2, Gnl2, Icam1, Fgl2, Reg3g, Ehd4, Impact, Commd6, Hdac2, Hacd4, Knstrn, Sfrp2, Igsf1, Tnfaip8, Nkd1, Stk10, Nucleolin, Acer3, Asns, Lrch1, Cdc20, Wwc3, Mecom, Bdh2,
Rrp9, LOC120093628, Rcor3, Gdf15, Entpd5, Ccdc125, Ube2s, Ddx59, Gins4, Rere, Spata1, Snap29, Tspan3, Pigq, Sirt3, Lonp2, Igsf10, Tor4a, Dpt, Borcs8, Prr15l, Vamp3, Fbxo6, Col18a1, Serping1,
Cish, Etfdh, Timm9, Dctd, Ubxn4, Tmlhe, Ccdc50, Grb10, Scaper, Capn2, S100a13, Unc5cl, Smim20, Socs2, Clec4a1, Drc1, Hmgcr, Kif1a, Kctd2, Etv6, Asb13, Sord, Xdh, Phldb1, Ldhb, Kifap3,
Agmo, Unc93b1, Klhl23, Igfbp7, Rras, Nfkb1, Sh3kbp1, Anapc1, Rpl23a, Vdac2, Eeig1, Tbkbp1, Slc39a10, Stbd1, Tyro3, Cog1, Copa, Prodh2, Fa2h, Rab40b, Rrp12, Usp42, Ptk2b, Fblim1, Klhl25,
Sepsecs, Rimoc1, Rpp38, Cpped1, Pdcl3, Pex39, Cisd2, Rnd1, Gbe1, Arsl, Slc25a44, Eif4a3, C1S1, Aqp11, Fam8a1, Isg15, Batf, Ints6l, Sema4a, Mgat4b, Bace2, Tab3, Edf1, Msrb1, Cln8,
Dph5, Oplah, Cryab, Dnajb9, Wbp1l, Acp3, Acadm, LOC102550246, Glyat, Nucb2, Klhl2, Ifngr2, Urb1, Grm8, Hfe, Stimate, Appl1, Flywch2, Hdc, Psmg3, Uba7, Kdm2b, P3h3, Gskip, Vamp7,
Tshz2, MCHM2, Stat3, Prtg, Qars1, Tnfrsf9, Msi2, Lck, Dclk1, Smyd5, Esrp1, Nudt12, Aldh1a2, Fbxw7, Klhl9, Terf2, Dact2, Ccar1, Gask1b, Slc41a2, Irak2, Trdmt1, Pdcd2, Ltn1, Map1b,
L3hypdh, Gamt, Aspa, Eci3, Nsd3, Krt17, Brix1, Pgam5, Nxt2, Adgrv1, Robo3, Plgrkt, Serpinb6a, Ppif, Maco1, Pcare, Mob3a, Sc5d, Mxra8, Olfml3, Fundc2, Pck2, Chchd6, Dnajc2, Onecut1,
Mrpl58, Gipc3, Card19, Sdsl, Wdr74, Pot1, Cep104, Islr, Bmp8a, Dhcr7, Fam174c, Nsun2, Zkscan1, Zmym6, Zscan5b, Hmgn3, Icoslg, Fancc, Iyd, Golim4, Fbxo46, Kdelr3, Grhl3, Akt1s1, Gsn,
Slc6a4, Ect2, Ano6, Nol9, Obp3, Sorbs2, Msrb2, Tnnt2, Plekhb1, LOC102554026, Metrn, Greb1, Pet100, Tpd52, Emg1, Macrod1, Kazn, Mat2a, Prkd2, Ptgfr, Mst1, Ciao2b, Dapk1, Luc7l3, Adi1,
Dpp6, Dctn4, Tulp3, Zfp704, Plek2, Cldn14, Msl3, Csnk1g3, Stab2, LOC100909729, Slc17a4, Ier5l, Eri2, Ift88, LOC100911038, Cd63, Trim5, Tfcp2l1, LOC102551473, Neto2, Tep1, Ciz1, Tbc1d19, Tmem106a, Serpinb6b,
Kctd15, Veph1, B4galt1, Dclre1b, Enpp5, Meox2, N4bp2, Basp1, Ptrh1, Hycc2, Pla2g4a, Ncapd3, Apln, Tpm4, Sdc2, Rnmt, Rfx5, Ttc9, Slc25a1, Mthfd2l, Cyp3a18, Eppk1, Aldh1l2, Cd99, Dglucy,
Plpp4, Cdc16, Dtx3l, Acy3, Fcgr3a, Tstd3, Tox3, Ube2o, Naa20, F3, Ccl26, Tlnrd1, Eps8l2, Cadm1, Slc3a2, Adra1b, Ctla2a, Thyn1, C4h2orf68, Cys1, Riox2, Tmem144, Poc1b, Zfp202, Pank2,
LOC500013, Zfp318, Slc25a36, Vnn1, Fkbp10, Ifnar1, LOC100911627, Cox16, Papola, Cep70, Thrsp, Snrpa, Slc25a23, Agpat3, Slco1a4, Fxyd5, Pcgf5, Rpl35, Clec11a, Cd44, Appl2, Anapc5, Klhdc8a, Vezf1, Dpcd,
Get1, Acot1, Ldb3, Mib2, Ccrl2, Lad1, Tp53inp1, Emilin1, Tp53bp1, Ubr3, Rnf10, Ciita, Nectin1, Ccr1, Kif3c, Ccnd1, Ctsb-ps, LOC100911946, Rps5, Myo6, Ppp2r5a, Manba, TCPM1, Fuca1, Dgcr6,
Ly96, Ldhd, Zmym1, Fbp1, Nisch, Kiaa1958, Mrpl40, Itpkb, Abhd14b, Vasp, Hspa13, Glyctk, Inhbe, Tmem178a, Apoc4, Msln, Phlda1, Tdp1, Nfya, Irs3, Mpi, Cyb561, Pigc, Dnajc13, Kcng2,
Naga, Slc25a12, Dlg1, C1qtnf1, Csrp2, Eef1g, Tceal8, Tgm2, Mapre1, Gatc, Proser2, Setd7, Angptl4, Fsaf1, Pofut2, Aagab, Epb41l5, Crot, C13h2orf76, Pold2, Rnf19b, Akr1c3, Lama5, Mast2, Pcsk9,
Ppp1r3b, Nup205, Pias3, Abhd2, Lmnb1, Glmp, Cdkal1, Pank3, Clcn5, Olfml1, Rpl18a, Thumpd1, Serpina3m, Pnoc, Fam234b, Lmo7, Nt5e, Pon2, LOC100912041, Snapc3, Col4a1, Wdr75, Dhdds, Pnrc2, Erlin2,
Igsf5, Abhd15, Sucla2, Eif3b, Dctn1, Glrx5, Npffr2, Spry1, Ptgis, Dph6, Lin9, Hlx, Phc1, Gipc1, Wnt4, Tecpr1, Bok, Pbsn, Cxadr, Tceanc2, Gyg1, Naaa, Tc2n, Cnpy4, Kifc3,
Il6r, Gpatch11, Vopp1, Fdft1, Efhc2, Atp1b1, Mapre3, Abcg8, Cyp2c6, Ccdc6, Ccdc107, Tmem107, Grb7, Nfkbib, Tent5c, Hlcs, Srek1, Rrp1, Lysmd2, Mtg1, Cyp4f5, Zhx1, Dlk1, Nfia, Them7,
Blm, Fbxl4, Akap10, Sv2b, Fiz1, Shf, Clec10a, Map7d1, Hes1, Il13ra2, Pggt1b, Polr3e, Hnrnpu, Bbs7, Sike1, Il7r, Magi3, Rcbtb1, Wtap, Nab2, Msantd3, Tafa1, Aldh6a1, Idh3g, Mcpt1,
Polr1d, Cd276, Napsa, Cd7, C4bpa, Zfp367, Ifi44, Lgals3bp, Slc61a1, Kif11, Apoa5, Dyrk2, Fggy, Endod1, Cxcl10, Ablim1, Abcc1, Cxcl14, Dbt, Slc26a1, Lypd8, Nfe2, Atp6v1a, Slc25a39, Flna,
Pelo, Slc44a4, Tnfaip1, Ndufc1, Smarcc1, Ttc9c, Gne, Bambi, Rnasel, Calr3, Rsph9, Mbnl3, Myl9, Atp8b1, Senp3, Tmem35b, Morn5, Myl12b, Rilpl2, Kctd13, Mylip, Avpr1a, Mx1, LOC100909739, Gpam,
Tgif1, Dnajc12, Lsp1, Dimt1, Golm2, Neurl3, Tinagl1, Ndc1, Ppp2r2d, Tex2, Ctdspl, Zc3hav1l, Leprot, Slco2b1, Maoa, C8b, Tmem120a, Slc41a1, Epha3, Pxdc1, Tdrd3, Cdkn1a, Ghrhr, Cyp2a1, SUPT3,
Tnik, Pzp2, Poteml2, Synj1, Sugt1, Lamtor2, Bnip3, G3bp1, Synpo, Ddit3, Mrpl48, Zc4h2, Sack1h, Ube3c, Slc20a1, Sncg, Thoc5, Farp2, Slc22a17, C10h5orf15, Slc44a2, Atrnl1, Larp1b, Itga6, Dym,
Selenon, Prrc2c, Mtmr2, Crybg3, Irx1, Noc2l, Git2, Zfand2b, Mocs1, Myo16, Slc10a3, Ppm1l, Zfp729, Asgr1, Rbbp7, Arl6, Rps6kb1, Meg3, Nefl, Dennd2a, Riok3, Slc38a2, Ifitm3, Nckipsd, Ak6,
Eps8, Hcst, Zfp593, Dab1, Hps3, Slc18a1, Amy1, Zdhhc2, Mast4, Dus2, Vps45, Dusp4, Vstm4, Gar1, Hcfc2, Slc25a38, Kif7, Ampd2, Galt, Twf2, Sgpl1, Col4a2, Jmjd1c, Gsap, Maob,
Slc7a7, Kyat3, Akap11, Serpine2, Igfals, Arpc1b, Magee1, Fads1, Rassf10, Zfp787, Rnls, Trim35, Tmem273, Dguok, B3galnt1, Jak3, Wdfy3, Ctc1, Arpc2, Snx10, Capza1, Aatf, Rhof, Parp9, Rida,
Map1s, Snrpd2, Dis3l2, Ppp4r2, Pprc1, LOC100910973, Taf1d, Zmynd8, Ltbp1, Siral2, Strada, Rtca, Pard6b, Fuca2, Onecut2, Alkbh3, Serinc2, Nfat5, Btg2, Lgalsl, Alg1, Ppil1, Mvb12a, Nr1d1, Tob2,
Dynlt2b, Casp4, Alg13, Ifrd1, Dcaf11, Nrep, Nopchap1, Olfml2b, Tp53rkb, Vma22, Ift122, Nln, Top3b, Vps72, Mreg, Actr2-ps1, Clec9a, Slc12a9, Tm4sf20, Cinp, Cmpk2, Smim29, Cyp7a1, Plau, Olr1,
Slk, Dnajc30, Tspan8, Cmas, Cyfip2, RPL31-PS25, Atf4, Nceh1, Sowahc, Smtnl2, Ptgr3, Plec, Ap3b1, Hsd11b1, Pkn1, Ube2j2, Rin2, Cfap298, C1h11orf24, Frat2, Vim, Niban2, Lzic, Rdh11, Thsd7a,
Mybl1, Cnot10, Tysnd1, Scd, Dcakd, Inhbc, Thumpd3, Lamb1, Rragd, Stx6, Usp11, Serpina5, Plekhf1, Mzt2, Rhoc, Col12a1, Prelp, Vill, Atg4d, Exog, Kat5, Zpr1, Rpusd3, Serpina11, Kars1,
Chi3l1, Spin4, St3gal1, Ifi44l, Efna5, LOC102552369, Tspan13, Nipal2, Gbf1, Foxn3, Dmgdh, Plin3, Ephb4, Aebp1, Cacul1, Uri1, Afp, Dkc1, Rps6ka3, Bex3, Sec62, Arrdc1, Fcho1, Arl11, LOC102552625,
Snrnp25, Sult1a1, Tmem204, Ppp2r2b, Ltv1, C5h8orf34, Cby1, Supt20h, Acap3, Pdzk1ip1, Ppm1j, Pvr, Uap1l1, Asb1, Ctbs, Plekhf2, Zfp933, Mrtfb, C13h1orf21, Akr7a3, Acads, Btbd3, Zswim6, Abitram, Syne1,
Itgal, Ptpn14, Abcc6, Maff, Vps36, Tardbp, B4galt3, Haus4, Ptprc, Rab11fip1, Adgrl1, Mocs2, Adh4, Enpp2, Zcchc24, Ppp1r7, Antkmt, Gchfr, Zfp330, Nkap, Mat2b, Plek, Snx33, GM50478, Lig4,
Snrpa1, Bud23, Ddah2, Dtl, Epm2aip1, Rnf166, Col4a5, Bmyc, St8sia3, Eif2s3, ENO1B, Tjp2, Pdxdc1, Hprt1, Kif2a, Flvcr2, Phlpp1, Serpind1, Cdh13, CGCT, Brk1, Trub1, Tbc1d9, Nob1, Rhobtb3,
Runx3, Scrn2, Uchl3, Flii, Nmd3, Hpgd, Copg1, Zfp451, Mro, Klhl18, Reck, Nme4, Inpp5d, Wls, TIC1, H2az1, Prune1, Arrdc3, Snx16, Ywhaz, Timp2, Nol8, Enpp4, Ankrd27, Ndrg2,
Clic1, Tmem53, Chac1, Slc39a11, Slc11a2, Psmb10, Iars1, Lurap1l, Gpc1, Ubap2, Afm, Ywhag, Dock7, Hddc2, Timp1, Ralgapb, Yars1, Utp25, Ajuba, Crip1, Sik2, Slc25a3, Odc1, Aqp4, Ctu2,
Trim3, Cnst, Hspb1, Acox2, Lama2, Fbxo27, Vac14, Emc9, IFI211, Zmat1, LOC102552773, Pam16, Spsb4, Zdhhc23, Thoc6, Arid1b, Cxcl13, Serpina4, Cmya5, Siah1, Mtap, E2f8, Rps11, Mpzl2, Cyp20a1,
Man1c1, B3galt5, Trim26, Gnb4, Slc29a1, Ak4, Cln6, Mup4l1, Irak1bp1, Aadat, Tamm41, Snx18, Hnrnpa3, Ppp1r36, Supt5-rs1, Usp13, Tsen2, Rab13, B4galt6, Gpsm2, Gpatch4, Rap1gap2, Dmtn, Gata6, Coprs,
Mccc2, Bcl2l11, Igtp, Ift43, Rpl19, Slc22a5, Qsox2, Wnk1, Sack1d, Paip1, Myo1f, Htra2, Txnrd1, Trim59, Colec12, Mx2, Cnksr3, Myo1c, Smarcb1, Gpr155, Ptrh2, Gspt2, Nip7, Cenatac, ZFP750,
Eif3f, Mtmr7, Stx3, Rbms2, Cyb561d1, Cblb, Spata13, Rala, Dnm1l, Spcs1, Pdlim4, Slc43a2, Trafd1, Rrbp1, Cnpl, Nit2, Clip2, Ago2, Pip4p2, Tmprss2, Abcg1, Tp53rka, Rbfa, Traf3ip2, Prkcsh,
Washc1, Rpl4, LOC100913005, Sirt5, GM13377, Pak4, Rap1b, Mpst, Rae1, Foxp2, Egln2, Ndufaf7, C2cd5, Tmx3, Dnal1, Dhtkd1, Racgap1, Fkbp4, Dck, Fastk, Ppan, Slfn9, Ncoa7, Gcnt3, Acss2,
Sh3gl3, Limk2, Setd4, Det1, Stk40, DYNLT1A, Ethe1, Mims2, Eps15, N4bp2l1, Nfe2l2, Dpys, Ndrg4, Sidt1, Mmp10, Cyp2j3, Eva1b, Atxn7l1, Ccnl2, Ruvbl2, C1qa, RGD1564480, Eef1e1, Jpt1, Tnpo1,
Cct8, Icam5, Abcc8, Crebzf, Irf3, Gna14, Tmem9, Anxa5, Mims1, Gpt, Abcg5, Abca1, Tmem205, Slco1b2, Mars1, Atf5, Fut2, Cyth2, Arl8b, Serpinf2, Lpxn, Eif2b2, St6galnac3, Acaca, LOC100909491,
Pip5k1c, Atxn1l, Ceacam3, IRGM1, Rfc4, Tgfbi, Asf1a, Sharpin, Itga8, St14, Nat8f4, Mphosph8, Syt17, Tjp1, Id1, Slc33a1, Tppp, Grk6, Pwwp2a, Gps1, Dnmt3a, Grem2, Slc22a15, Cpz, Pygb,
Ubxn6, Lrp2, Cct5, Guk1, Commd2, Tgfb2, Pkp2, Spin2b, Pold4, Ctsd, Pla2g15, Ly86, Serpinc1, Mrpl38, Sdad1, LOC100912449, Snx8, Asrgl1, Gstz1, Slc8a1, Cxcl16, Btg3, Cpb2, Cd68, Rnf25,
Dbnl, Cldnd1, Zbtb20, Plekhm2, Shisa5, Elk3, Lcp1, Thg1l, LOC100910424, Ahctf1, Slc22a30, Eef1akmt1, Timm8a1, Gng12, Xiap, Myo5a, Zfp846, R3hdm2, Hdgfl3, Sema4g, Epdr1, Armcx3, Comtd1, Apex1, Ncdn,
Prdm5, Trmt1, Zfp467, Rpl27a, Lepr, Tapt1, Baiap2, Exosc1, Eif4ebp3, Adora2a, Pop7, Slc22a18, Abcc3, Gaa, Bcl2l14, Ppt1, Frmd6, Zbtb1, Myorg, Shkbp1, Dnajb2, Kif23, Aktip, Myh10, Pde3b,
Rnf26, Mavs, Rtraf, Rad17, Sass6, Nol11, Afg3l2, Ints14, Ddost, Acp5, Fam110a, Tnip1, Mboat2, Dpep1, Gcnt4, Agps, Cxcl2, Ift52, Axl, Chsy1, Slc7a6, Kyat1, Apol7a, Akr1b15, Asxl1,
Hgh1, Kif13a, Ca5a, Ctps1, Rpl26l1, Ipo5, Rdh7, Selenos, Rock2, Furin, Sav1, Mrpl9, Gngt2, Atg13, Mtch2, LILRB4A, Top2a, Tcaim, Rnase12, Angptl3, Tspan12, Isy1, Npc2, Sptssa, Ube2l6,
Serpinb9, Cyp8b1, Capn5, Mtmr11, Hyou1, Dnajb1, Armcx2, Sdcbp, Tmod1, Tceal1, Scarb2, Sod1, Kif16b, Khnyn, Dnajb5, Lratd1, Dhrs1, Ssr2, Rgs3, Eif2s1, Slc19a2, Glipr1, App, Itgax, Armc10,
Znrd2, Cstf3, Nudt6, Mnat1, Nphp1, Gmds, Prss22, Cdk17, Apoc3, Aldh2, Nomo1, Itsn2, Shpk, Prmt2, Fmnl2, Dpp7, PRSS43, Aig1, Tmem64, Slc6a12, Ubr2, Chmp6, Atp10d, Ppp2r2a, S100a10,
Nipsnap1, Fibp, Psme4, Smim14, Bst2, Ctnna1, Ttc8, Aplf, Kcnip4, Cldn8, Ifngr1, Pemt, Gls2, Gls, RGD1306474, Paqr7, Scamp5, Snx19, Klf5, Rnf8, Rbm4b, Rt1-ec2, Reep5, Adipor2, LOC100909912, Mfhas1,
Lhfpl1, Fyn, Chodl, Polr2m, CFM1, Bbs2, Gnb5, Fastkd2, Ermp1, Clec4a3, Pwwp2b, Etfb, Bex4, Naa15, Commd4, Enoph1, Agmat, Auh, Erp44, Snx5, Tmem230, Nufip1, Dynll2, Tspan6, Aldoc, Itgav,
Nudcd2, Chpf, Enpp3, Ap1s3, Phgdh, Paqr8, Mbd2, Phf12, Bclaf3, Rerg, Slc12a7, Bckdhb, Socs7, Ppm1k, Iqgap1, Zfp703, Agfg1, Prkx, H6pd, Add1, Spsb1, Plxna2, Tyms, Gabbr1, Orc6,
Rgs5, Mgp, Hdhd3, Bloc1s2, Pnp, Amdhd2, Txlna, Coasy, Alg9, Sult1c2a, Tubb4b, Cpsf3, Sorcs2, Sft2d1, Nme6, Slamf9, Erh, Magix, Clpb, Rarres1, Tagln2, Fabp4, Cyp4f6, Psd4, Zyg11b,
Akr1c19, Lrp11, Get3, Agap1, Ptpn2, Snx6, LOC102555451, C5l1, Topbp1, Dock5, Pa2g4, Itgb4, Ak2, Mef2c, Aldh18a1, Neu2, Dennd1b, Adam6, Mafb, Cd302, BCL2A1A, Arhgdib, Pex13, Fyco1, Slc25a33,
Pawr, Nt5dc1, St3gal6, Ift74, Dctpp1, Mgat2, Zfp207, Ly6g6e, Adss2, Fn3k, Mettl3, Antxr2, Klkb1, Gpx3, Ccdc181, Foxo1, Bdh1, Apoa4, Saxo6, Rnf126, Dhrs7b, Arf5, Ahcy, Chn2, Map6,
Itga9, Cep57l1, Rpl24, Sesn3, St3gal5, Ccnf, Cxcl11, LOC102551211, C1h19orf48, LOC100910558, Hjv, Paqr9, Nprl2, Zfp90, Ssh3, Tmem47, Lrp1, F5, Pxn, Lmcd1, Akip1, Pfkm, Bcam, Arid5b, Gse1,
Arpp19, Gldc, Nutf2, Mboat1, Zwint, Dnaaf5, Cd38, Arf4, Areg, Cars2, Irf7, Selenom, Atp6v0b, Tmem14a, Myc, Mpc1, Dusp1, Wac, Ppox, Ruvbl1, Rgp1, Pdia5, Mkrn2, Mmaa, Bcor,
Evl, Tusc3, Fkbp7, Trak2, Tomt, Nr1h4, Aamdc, Fxyd2, Polr1e, LOC100912469, Itgb3, Bltp3a, Srxn1, Ogfrl1, Dhx37, Galnt11, Nr4a1, Slc4a1, Sult2a6, Pdk2, Cyp51, Yars2, Ubald2, Dhps, Kmt5a,
Piezo1, Mbl1, Apob, Harbi1, Arhgap22, Arl13b, Usp38, Plpp1, Zfpm1, Dbp, Tgoln2, Olr59, Lmo2, Npdc1, Abca5, Fam220a, C10h17orf100, RT1-Da, Sigmar1, F12, Cyp2f4, Ca3, Btc, Nubp2, Nde1,
Nop16, Pak1ip1, Frmpd4, Spata7, Rab34, LOC102554796, Pla2r1, Tkt, Crybg2, Tsr1, Tgfb1, Mcrs1, Strbp, Nono, Il2rg, Arhgef16, Gmip, Crym, Gas5, Slc13a2, Ezr, Sox4, Prmt5, Arl4c, Rcn2,
Arl6ip1, Itih1, Hexa, Panx1, Edc4, Srp54a, Dipk2a, Mpzl1, Selenow, Ehf, Ano7, Arap1, Ccl20, Patz1, Serpinb1a, Mfsd1, Adgrf5, Idua, Gpm6b, Scyl2, Xpnpep2, Anxa7, Carmil1, Zfp612, Smad5,
Cops7b, Nsd1, Degs2, Kynu, Hars2, Pfdn4, Fgg, Mdh1, Il17b, Atoh8, Atad3a, Grm1, Sparcl1, Fah, Zfp524, Washc2c, Hip1, Hexim1, Pcna, Dohh, Sparc, Sipa1l2, Prrc2b, Mideas, Mrpl37,
Ildr1, Pank1, C13h1orf115, Laptm4b, Clcn3, Riox1, Vhl, Coq4, Cldn12, Ddit4, Slc6a8, Dcbld2, Zfp385a, Traf7, Cdk11b, Hpf1, Cebpd, Tpst1, Bphl, LOC102548267, Lzts2, Spint1, Cdc34, Reg3b, Ddx39b,
Kif21a, RNASET2A, Gng13, Muc1, Birc2, Zzef1, Ric8a, Bet1, Nkain1, Brd4, Cetn2, Mdp1, Rbm34, Ppia, Slc60a2a, Drd4, Col5a2, Sgf29, Ptpn7, Xylt2, Fasn, Akr1b1, Scmh1, Sart3, Igfbp2,
Sorbs1, Elapor1, Agpat1, Rab1b, Lemd2, Tmed3, Ccn2, Acacb, Dlg5, C1qb, Cops9, Txndc16, Pfdn1, Gorab, Rapgef5, Scarb1, Pdk1, Slco1a6, Slc25a15, Lrp10, Rcl1, Lzts3, Aebp2, Ctsl, Tubgcp2,
Dhfr, Ddrgk1, Mrpl17, Spire1, Hsd17b6, Pabpc4, Pld1, Mlc1, C19h1orf198, Serpina3n, Sestd1, Plin2, Cfhr4, P2ry12, Alas2, Gemin5, Snx12, Reep6, Nifk, Kcmf1, Kif3a, Pxdn, Ggt1, Hsd17b12, Heca,
C5h1orf50, Bdkrb2, Ch25h, Cabcoco1, Ndufv3, Serpinf1, Fdx2, Blnk, Hoga1, Ulk1, Pes1, Miga1, Ephb6, C4bpb, Pgghg, P4ha1, Niban1, Mfsd2a, G0s2, Slc35d2, Qdpr, Camsap2, Tle1, Coq10a, Nolc1,
Ank3, Trib3, Uroc1, Zfp639, Rdh5, Sh3bgr, Cmss1

Set: 28d MP
